# GPATCH3

Organism: Homo sapiens
Source: Harmonizome dataset CM4AI KOLF21J CRISPRi Gene Perturbation Atlas
Set type: gene perturbation
Association: gene-gene perturbation associations by differential expression of gene A following perturbation of gene B
Measurement: gene expression by RNA-seq

G patch domain containing 3.  (NCBI Entrez Gene Database, 63906)

Increased expression (228):
PCDHA8 SLC5A7 ZNF492 SPAM1 TMEM151A MYBPC1 TMEM191B WT1 GJB3 LRRC53 UCP1 TNFRSF13B ZACN PCDHA7 ATP13A5 TAS2R9 KLHL34 FABP9 HNF4A GJA3 TMPRSS11A FOXQ1 INHBC MFAP5 SHCBP1L
KCNE1 PRSS36 CX3CR1 OC90 LONRF3 PNOC NPIPA8 C1GALT1C1L VSX1 KLLN SMIM5 RGPD4 ADAD2 REN TRIM77 RFPL3 OTUD6A UBE2U NOTUM PTGER4 MS4A14 OR6F1 SP2 KLHL33 SPMIP11
SQOR PLG PCDHGA9 GBP4 ZNF728 LTB4R2 SPRR2E FMO2 TAF9B SLC2A9 H3-5 SMIM41 SPMIP1 THSD8 FAM240C H2BK1 LINC02798 SPAAR ACP4 ARMH2 CFAP299 CALHM5 ABCC11 PROC PRR4
SPDYC ZAN PGC TLR7 NHLRC4 SCRT1 SCN10A TNFRSF19 SNX20 S100P ATP2B3 MYPN TRABD TSPAN1 CNGA2 LRRC73 GPR132 TAS1R3 STARD6 IL1R1 CELA2A CCDC17 SLC11A1 MAGEB17 TOPAZ1
FZD1 CARD9 AMER3 PPP1R14D CYP26B1 P2RX1 TDRD10 ZNF534 PLA1A CHAD PHOX2A TEX12 OR10G4 ASTL HK3 CABP2 CABP7 ENDOU ARG1 FIBIN PCDHGA3 ADAM7 WFDC8 CRHR1 IL21R
ANKRD61 S100A14 GRK1 TNR ISLR CDC20B IL19 SLC13A1 NOG PPP1R14C UTS2B DMRTC1 GOLGA8N NEUROD1 KRTAP10-7 OR56A3 PCDHGA12 PDIA2 ADAP1 GBX2 FAM9B TDO2 LVRN ITIH2 CSHL1
LOC105378220 C22orf31 MYL4 SPACA3 BTG4 MROH2A LPO IL17B MSANTD1 NR5A1 SIGLEC11 ANKRD55 PPP1R3A ZPLD1 OCM TGM7 TGM6 MMP13 IL10RA AKR7A3 IL17D DNAH8 MYOZ2 MOG CDCP2
CSRNP2 ADGRF3 GPR18 CCNP TMEM190 PDIA5 C1QL1 CTIF FAT1 ALDH5A1 HSPA12B CPOX WDR11 TRIP10 CHRNB4 APOBEC4 BTBD16 GOLGA6B STAU1 TCEAL7 LARGE1 FBXW7 RMI2 FUT8 TRMT1
LMO4 NT5C NRDC MBD6 CDH4 VEGFC GPR156 TAF1B UGGT1 TCAF1 NUDT4 RBM47 PIK3C2B TBC1D30 SLC10A6 GNRH1 H3C1 TBX15 HES4 RBM24 SPAG16 PASK CENATAC KDELR3 SNX8
LPAR1 KIT EEPD1

Decreased expression (96):
- CATSPERD (catsper channel auxiliary subunit delta)
- IER5L (immediate early response 5 like)
- HGD (homogentisate 1,2-dioxygenase)
- PNLIPRP2 (pancreatic lipase related protein 2 (gene/pseudogene))
- DDX43 (DEAD-box helicase 43)
- KIF1A (kinesin family member 1A)
- CFAP73 (cilia and flagella associated protein 73)
- TIGD3 (tigger transposable element derived 3)
- OR2A25 (olfactory receptor family 2 subfamily A member 25)
- EXOC3L1 (exocyst complex component 3 like 1)
- LOC122526780 (uncharacterized LOC122526780)
- NXN (nucleoredoxin)
- RERG (RAS like estrogen regulated growth inhibitor)
- PRRG3 (proline rich and Gla domain 3)
- ANGPTL7 (angiopoietin like 7)
- LCN10 (lipocalin 10)
- POSTN (periostin)
- HSD3B7 (hydroxy-delta-5-steroid dehydrogenase, 3 beta- and steroid delta-isomerase 7)
- CD8A (CD8 subunit alpha)
- TTC9B (tetratricopeptide repeat domain 9B)
- VWA3A (von Willebrand factor A domain containing 3A)
- PENK (proenkephalin)
- C20orf204 (chromosome 20 open reading frame 204)
- NAT2 (N-acetyltransferase 2)
- RIN3 (Ras and Rab interactor 3)
- SYT5 (synaptotagmin 5)
- ZNF835 (zinc finger protein 835)
- STRC (stereocilin)
- ZFP92 (ZFP92 zinc finger protein)
- ITGB3 (integrin subunit beta 3)
- KLHL32 (kelch like family member 32)
- H3C4 (H3 clustered histone 4)
- ZEB1 (zinc finger E-box binding homeobox 1)
- KLK7 (kallikrein related peptidase 7)
- LTBP2 (latent transforming growth factor beta binding protein 2)
- PIGO (phosphatidylinositol glycan anchor biosynthesis class O)
- GLIPR1L1 (GLIPR1 like 1)
- SMPD4 (sphingomyelin phosphodiesterase 4)
- PPIH (peptidylprolyl isomerase H)
- IGFBP6 (insulin like growth factor binding protein 6)
- ATP5ME (ATP synthase membrane subunit e)
- SCN4A (sodium voltage-gated channel alpha subunit 4)
- RELT (RELT TNF receptor)
- LOXL2 (lysyl oxidase like 2)
- CXXC5 (CXXC finger protein 5)
- CCDC32 (coiled-coil domain containing 32)
- NAE1 (NEDD8 activating enzyme E1 subunit 1)
- PIF1 (PIF1 5'-to-3' DNA helicase)
- RPL37A (ribosomal protein L37a)
- ATAD3C (ATPase family AAA domain containing 3C)
- SNAP25 (synaptosome associated protein 25)
- ZNF792 (zinc finger protein 792)
- NMU (neuromedin U)
- SSR2 (signal sequence receptor subunit 2)
- TMSB10 (thymosin beta 10)
- TOMM7 (translocase of outer mitochondrial membrane 7)
- MMP19 (matrix metallopeptidase 19)
- DDX46 (DEAD-box helicase 46)
- PLEKHG5 (pleckstrin homology and RhoGEF domain containing G5)
- FAM78B (family with sequence similarity 78 member B)
- GSE1 (Gse1 coiled-coil protein)
- AGK (acylglycerol kinase)
- PEG10 (paternally expressed 10)
- MAPT (microtubule associated protein tau)
- ANKRD18A (ankyrin repeat domain 18A)
- SLC36A1 (solute carrier family 36 member 1)
- THAP10 (THAP domain containing 10)
- CASK (calcium/calmodulin dependent serine protein kinase)
- TANGO6 (transport and golgi organization 6 homolog)
- COL16A1 (collagen type XVI alpha 1 chain)
- WASHC5 (WASH complex subunit 5)
- RGS7BP (regulator of G protein signaling 7 binding protein)
- IFI35 (interferon induced protein 35)
- BLOC1S2 (biogenesis of lysosomal organelles complex 1 subunit 2)
- HDHD5 (haloacid dehalogenase like hydrolase domain containing 5)
- BBS12 (Bardet-Biedl syndrome 12)
- TTLL6 (tubulin tyrosine ligase like 6)
- SHROOM4 (shroom family member 4)
- AP5Z1 (adaptor related protein complex 5 subunit zeta 1)
- AK4 (adenylate kinase 4)
- TAFA2 (TAFA chemokine like family member 2)
- PRRG4 (proline rich and Gla domain 4)
- SMIM20 (small integral membrane protein 20)
- TUBA1A (tubulin alpha 1a)
- TPO (thyroid peroxidase)
- MACF1 (microtubule actin crosslinking factor 1)
- FIGNL1 (fidgetin like 1)
- PARP8 (poly(ADP-ribose) polymerase family member 8)
- PDCD4 (programmed cell death 4)
- MIF (macrophage migration inhibitory factor)
- ZBTB14 (zinc finger and BTB domain containing 14)
- LZTR1 (leucine zipper like post translational regulator 1)
- SLC4A10 (solute carrier family 4 member 10)
- DNAH6 (dynein axonemal heavy chain 6)
- PM20D2 (peptidase M20 domain containing 2)
- SMAD9 (SMAD family member 9)
